# CRCGN015_MCF10A.WT.HP_24H:B22

Organism: Homo sapiens
Source: Harmonizome dataset Carcinogenome Chemical Perturbation Carcinogenicity Signatures
Set type: small molecule perturbation
Association: gene-small molecule perturbation associations by differential expression of gene following small molecule perturbation
Measurement: gene expression by L1000 assay

5-(4-{2-[methyl(2-pyridinyl)amino]ethoxy}benzyl)-1,3-thiazolidine-2,4-dione 104.84 um perturbation at 24 h in MCF10A.WT.HP (Carcinogenome)

Increased expression (223):
SERPINE1, GLRX, CHIC2, COMP, TRIB1, POLD4, WIF1, AARS1, EGR1, PTPN1, FOSL1, SQOR, MTHFD2, KCTD5, TRIB3, GFPT1, GARS1, CCNA1, SYNGAP1, STXBP1, EDEM1, HMGA2, ASNS, ARHGEF2, IER3,
CARS1, FOS, TXNRD1, PYCR1, ST6GALNAC2, DUSP6, DDX10, FHL2, SLC3A2, PSAT1, MACF1, UGDH, STX1A, PYGB, VEGFC, MAP4K4, LARP6, TNFRSF12A, DLGAP4, ATF4, CCL2, DUSP4, CAP1, INPP1, PHGDH,
CAMTA2, ITGA5, DRAP1, YARS1, CEBPG, SLC7A11, LIF, EPHA2, SLC2A10, SH3BGRL3, LRP10, G0S2, HBEGF, CSNK1E, PLEC, PCK2, RGS2, EGR3, PNKP, CHAC1, HAS2, NCOA3, TWF2, IGF2BP2, GTPBP2,
SDC4, IGFBP1, LOC128125814, HMGA1, LAMC2, KIF5C, NPC1, TIPARP, UPP1, CD44, GNAI2, NUCB2, SPRY4, EIF4EBP1, KDM7A, BCAR3, USO1, MNAT1, KDM5C, TARS1, MAN2A1, MEF2A, FNDC4, ZFP36, CALU,
MLLT11, PTPN3, MARS1, CDK17, GOLGA3, LRFN4, GPC1, KCNK1, GCLM, BCL10, FAM131A, PFDN2, RRBP1, GRB10, DUSP5, PRRG1, MANF, NDEL1, LHFPL2, ITCH, KCMF1, ENTPD6, ATXN2, ANKRD11, SHMT2,
MBD5, IER2, FGD1, NAB2, ITGA6, PSD3, CDCP1, F7, SARS1, ACVR1, RTN4, TNFRSF6B, RAB38, ADAT1, BMAL2, GOLT1A, ASAP2, DVL1, PLK3, MAFG, VAT1, INHBA, NPAS2, FLNB, ANO1,
FIP1L1, MAP3K20, TSPAN5, KMT5A, INHBE, GARRE1, UBA1, FN1, ATOSB, COPB1, FURIN, ITGA2, IARS1, NT5E, ARL4D, SPHK1, XPOT, RAP1GDS1, SHC1, FERMT2, S100P, EPN2, H1-0, MAFF, PORCN,
UNC5B, AKAP17A, GALE, HERPUD1, NRDC, ITPRID2, SLC1A4, MMP1, STAU1, MYH9, EIF2S2, CDK5RAP2, ORMDL2, TCIRG1, PRRX2, ERGIC2, HSPA5, SOWAHC, ARHGEF5, POPDC3, VPS35, ITGA10, KRT6B, SLC16A3, GNG5,
DNAJC1, MARK4, STX4, TMEM184B, SLC20A1, EREG, TERF2IP, TSG101, CEBPB, FAM50A, MID1IP1, PHLDA2, KIF13B, SRC, CCN2, TFPI2, F3, FKBP14, CKAP5, PTHLH, TPBG, TPM4, GSTO1

Decreased expression (288):
HOXA5, STMN1, ADRB2, SLC5A6, ALDOC, PRR15L, UFM1, MCM3, ITGAE, TMEM50A, ATF5, COG7, SESN1, ADI1, TMEM109, GINS3, SNRNP25, TP53, HERC6, NUP133, SCGB1D1, AKR7A2, GTPBP8, CIAPIN1, COMMD9,
MXI1, FAIM, PIK3C2B, MEPCE, KBTBD4, PIK3R3, HSD17B10, ZSCAN5A, ZDHHC6, PCCB, TMEM14A, EIF5, BIRC5, CROT, CDC45, NXF2B, AKR7A3, HOXA4, POLE2, USP19, FAM13B, RANBP10, KDM3B, YJU2, CHCHD7,
CD320, SETMAR, ACOT2, THAP11, KLRG1, NAGPA, BAG1, NUBP2, G3BP1, CYCS, PSMB8, PFKM, DNAJB1, PSRC1, ZNF45, ZW10, RRS1, ZNF200, CTSS, KIF20A, TMCO1, CCL4, KCNN2, GZMM, VAV3,
MCMBP, NLRP2B, HIGD1B, BPHL, ZNF544, HIRIP3, GCDH, VSIG10, DECR2, COG2, DHX57, MEIS1, BTN3A1, PEPD, TUBGCP5, SLC35A5, TSPAN6, PARP1, DCK, C2CD5, KAT2A, ARRB1, NUP160, TCEA2, NPL,
STUB1, BID, GNPDA1, RPUSD2, RTP4, ELAC2, HDAC3, PNPO, CSTF2, ICOS, ZNF551, POLR3K, TARBP2, RFC3, KRT13, MRLN, MTA2, GDE1, SDHD, DNAJA1, MAGEA10, GHR, LILRB4, NAA16, SHQ1,
TOE1, JADE2, C1QBP, BTN3A2, TOMM22, UNC119B, SPIN2B, PRPF31, TAF11, R3HCC1, ZNF318, TMBIM4, HNRNPH2, ZNF394, KANSL1, MYLIP, WDR37, PSME1, TSPAN3, METTL17, TIMM8A, EVI2B, FN3KRP, POLD1, TAF7,
ZSCAN32, BPIFA1, BLCAP, ATG3, ERI2, TXNL4B, ZBED8, HAAO, TRIM68, SHMT1, POLR1D, ACHE, PIK3IP1, MTMR14, CDC42EP4, QTRT2, MCCC1, ZNF227, DNAJC8, COQ3, CDKN2C, ZNF263, TCEAL1, TOR1AIP2, PRMT7,
S100A8, CLN3, TMEM184C, TNF, ZDHHC3, GIMAP4, GZMH, MRPL30, CDC25C, SRRT, GINS2, ZNF267, APEX1, UQCRC2, CCNB2, JRK, SRSF3, ATRIP, MCM10, HOXB5, ZNF669, PTGER4, PPP4R3B, DHX9, ABHD14A,
DHFR, ZBTB24, RAD51AP1, GPR65, TFDP1, KCNAB3, EZH2, ZNF16, GZMA, PALB2, PHKB, SRSF2, ABCA3, BRCC3, LARS2, FAM117A, SLC7A6, SSX5, FAM32A, VCX3A, RNASE7, VPS45, SP2, ITGAX, EIF2B1,
MS4A6A, HADH, IFIT3, LRIG1, NUP85, FEN1, ATG4A, ZNF134, CYB5R5, TXNDC9, SH3D19, ATP6V0D1, PAFAH1B3, DNAAF2, CDKN1B, TWNK, HEXIM1, ZNF324B, REPIN1, ASTE1, NUSAP1, CD48, FRAT2, PAGR1, ZNF180,
HLA-DRB4, UTP14A, MARCO, LZTFL1, CDK4, EHMT2, SYNE2, CKAP2, NASP, RNF125, CYP4B1, FCF1, CCL3L3, ODF1, PATZ1, FCN3, MTRF1, SLC27A2, ERCC6L, DENND1C, DCTN5, GET3, CSTPP1, SP8, FXN,
TUSC2, PGRMC1, COQ7, JPT2, SMIM7, ZKSCAN4, PUS3, BRCA1, LIPT1, NUDT15, CD180, CENPU, DHX29
